Organism: Homo sapiens
Source: Harmonizome dataset Carcinogenome Chemical Perturbation Carcinogenicity Signatures
Set type: small molecule perturbation
Association: gene-small molecule perturbation associations by differential expression of gene following small molecule perturbation
Measurement: gene expression by L1000 assay

Increased expression (38):
- KLHL21 (kelch like family member 21)
- HMOX1 (heme oxygenase 1)
- WIF1 (Wnt inhibitory factor 1)
- UBQLN2 (ubiquilin 2)
- RAB11FIP2 (RAB11 family interacting protein 2)
- DYRK3 (dual specificity tyrosine phosphorylation regulated kinase 3)
- STAP2 (signal transducing adaptor family member 2)
- AAMDC (adipogenesis associated Mth938 domain containing)
- CLNS1A (chloride nucleotide-sensitive channel 1A)
- ADRB2 (adrenoceptor beta 2)
- ALG8 (ALG8 alpha-1,3-glucosyltransferase)
- FAU (FAU ubiquitin like and ribosomal protein S30 fusion)
- NARS2 (asparaginyl-tRNA synthetase 2, mitochondrial)
- CALML4 (calmodulin like 4)
- RHOT1 (ras homolog family member T1)
- IMPA2 (inositol monophosphatase 2)
- ACE2 (angiotensin converting enzyme 2)
- OLFML2B (olfactomedin like 2B)
- H2AC25 (H2A clustered histone 25)
- MCUR1 (mitochondrial calcium uniporter regulator 1)
- VAPA (VAMP associated protein A)
- GSTZ1 (glutathione S-transferase zeta 1)
- ZNF185 (zinc finger protein 185 with LIM domain)
- PDSS2 (decaprenyl diphosphate synthase subunit 2)
- MPPE1 (metallophosphoesterase 1)
- BLVRB (biliverdin reductase B)
- PKN1 (protein kinase N1)
- UNC119B (unc-119 lipid binding chaperone B)
- TMEM168 (transmembrane protein 168)
- EIF4EBP3 (eukaryotic translation initiation factor 4E binding protein 3)
- SLC19A2 (solute carrier family 19 member 2)
- SLC25A36 (solute carrier family 25 member 36)
- DHRS4 (dehydrogenase/reductase 4)
- FAM3A (FAM3 metabolism regulating signaling molecule A)
- CSNK1A1 (casein kinase 1 alpha 1)
- MAFB (MAF bZIP transcription factor B)
- KLF10 (KLF transcription factor 10)
- COQ8A (coenzyme Q8A)

Decreased expression (32):
KIF14, HACD3, DNM1L, CCNB1, PMM2, VAT1, YARS2, DNAJA3, NVL, ASPM, ACAA1, CAPRIN2, NGRN, DPF3, SNX7, KIF18A, BICD1, AK6, SRFBP1, PTGIR, AMIGO2, RPAP3, THBS2, TTK, LRRC32,
EPCAM, DDX11, FLT4, PKP2, ASB9, ABCA4, DPYSL3

Gene list: CRCGN017_MCF10A.WT.HP_24H:J14
DMSO perturbation at 24 h in MCF10A.WT.HP (Carcinogenome)
